TAK-733_A-172
Homo sapiens, Harmonizome dataset Tahoe Therapeutics Tahoe 100M Perturbation Atlas

TAK-733 perturbation in A-172 cell line (Tahoe Therapeutics)

Set type: drug perturbation
Association: gene-drug perturbation associations by differential expression of gene following drug perturbation
Measurement: gene expression by RNA-seq

Increased expression (100):
PODXL, TRIO, IGFN1, SPARC, FLNA, MYH9, COL5A1, BHLHE40, PLEC, NDRG1, DST, HDAC9, NAV1, FSTL1, DCBLD2, AHNAK2, SEPTIN9, LAMC1, EEF2, LOC112694756, FLNB, ITGA3, ABL2, MACF1, SLC39A11,
CDH13, P4HB, APP, ANXA2, MAP1B, KCNMA1, UAP1, MSN, SPTBN1, TPM3, PLOD2, EGFR, PALM2AKAP2, TRAM2, MPRIP, THBS2, RNF213, PBX3, SERPINE1, VEGFA, MBNL2, SPTAN1, ANKRD11, NFE2L1, CALR,
CD44, DBN1, L1CAM, ZMIZ1, SEMA3C, NCOR2, DOCK5, SFTPA2, KCNQ5, ASPH, PLAT, PRRC2C, TNIP1, CSNK1A1, HIVEP2, EIF4G1, ADAR, COPA, HSP90AA1, MB21D2, MINK1, SF3B1, SIPA1L3, ITPR3, HSPA8,
HERC4, RASAL2, DSPP, RAD23B, DYNC1H1, ACTG1, ARHGEF10, FUS, MED15, FOSL1, HSP90AB1, TPM4, GLIS3, HUWE1, MAP4K4, C1D, NUMA1, ITGA5, NEK7, IGFBP3, TLE4, PIEZO1, CACNA2D3, CYTH3, FAT1

Decreased expression (100):
- VIM (vimentin)
- TMSB10 (thymosin beta 10)
- HSPA5 (heat shock protein family A (Hsp70) member 5)
- UBC (ubiquitin C)
- MT2A (metallothionein 2A)
- LOX (lysyl oxidase)
- PTMA (prothymosin alpha)
- COL3A1 (collagen type III alpha 1 chain)
- S100A6 (S100 calcium binding protein A6)
- SCD (stearoyl-CoA desaturase)
- COL1A2 (collagen type I alpha 2 chain)
- FBN1 (fibrillin 1)
- AKAP12 (A-kinase anchoring protein 12)
- AHNAK (AHNAK nucleoprotein)
- DLG1 (discs large MAGUK scaffold protein 1)
- SERPINE2 (serpin family E member 2)
- OGA (O-GlcNAcase)
- MARCKS (myristoylated alanine rich protein kinase C substrate)
- TPT1 (tumor protein, translationally-controlled 1)
- GAPDH (glyceraldehyde-3-phosphate dehydrogenase)
- RPS27A (ribosomal protein S27a)
- CD99 (CD99 molecule (Xg blood group))
- COL5A2 (collagen type V alpha 2 chain)
- ABI3BP (ABI family member 3 binding protein)
- SLC38A1 (solute carrier family 38 member 1)
- RTN4 (reticulon 4)
- RPS24 (ribosomal protein S24)
- ZFP36L1 (ZFP36 like 1 zinc finger CCCH-type)
- IFITM1 (interferon induced transmembrane protein 1)
- MYADM (myeloid associated differentiation marker)
- IFIT3 (interferon induced protein with tetratricopeptide repeats 3)
- NAP1L1 (nucleosome assembly protein 1 like 1)
- RBM25 (RNA binding motif protein 25)
- PSD3 (pleckstrin and Sec7 domain containing 3)
- IRF2BP2 (interferon regulatory factor 2 binding protein 2)
- SOD2 (superoxide dismutase 2)
- RPLP1 (ribosomal protein lateral stalk subunit P1)
- NUCKS1 (nuclear casein kinase and cyclin dependent kinase substrate 1)
- DPYSL3 (dihydropyrimidinase like 3)
- ZBTB20 (zinc finger and BTB domain containing 20)
- FTL (ferritin light chain)
- SLC5A3 (solute carrier family 5 member 3)
- SUCNR1 (succinate receptor 1)
- SPDYA (speedy/RINGO cell cycle regulator family member A)
- SLC25A37 (solute carrier family 25 member 37)
- ANKIB1 (ankyrin repeat and IBR domain containing 1)
- DHRSX (dehydrogenase/reductase X-linked)
- KDM3A (lysine demethylase 3A)
- RPS6 (ribosomal protein S6)
- PCBP2 (poly(rC) binding protein 2)
- SEMA5A (semaphorin 5A)
- IFIT2 (interferon induced protein with tetratricopeptide repeats 2)
- ARL4C (ARF like GTPase 4C)
- GNAS (GNAS complex locus)
- IFI16 (interferon gamma inducible protein 16)
- NPR2 (natriuretic peptide receptor 2)
- SBF2 (SET binding factor 2)
- RPLP2 (ribosomal protein lateral stalk subunit P2)
- CDC42EP3 (CDC42 effector protein 3)
- RPL23 (ribosomal protein L23)
- MT1X (metallothionein 1X)
- RSAD2 (radical S-adenosyl methionine domain containing 2)
- CSTB (cystatin B)
- RPL34 (ribosomal protein L34)
- PDE4D (phosphodiesterase 4D)
- KLHL24 (kelch like family member 24)
- SPAG9 (sperm associated antigen 9)
- MRPS6 (mitochondrial ribosomal protein S6)
- S100A9 (S100 calcium binding protein A9)
- ARID4B (AT-rich interaction domain 4B)
- TAX1BP1 (Tax1 binding protein 1)
- RPL37A (ribosomal protein L37a)
- ATP13A3 (ATPase 13A3)
- RPL28 (ribosomal protein L28)
- PHLDA1 (pleckstrin homology like domain family A member 1)
- COL6A1 (collagen type VI alpha 1 chain)
- PDIA4 (protein disulfide isomerase family A member 4)
- ACBD3 (acyl-CoA binding domain containing 3)
- LIMS1 (LIM zinc finger domain containing 1)
- GARS1 (glycyl-tRNA synthetase 1)
- RPS19 (ribosomal protein S19)
- ADAMTS6 (ADAM metallopeptidase with thrombospondin type 1 motif 6)
- RBMS3 (RNA binding motif single stranded interacting protein 3)
- IQGAP1 (IQ motif containing GTPase activating protein 1)
- RHOQ (ras homolog family member Q)
- ARL6IP1 (ARL6 interacting reticulophagy regulator 1)
- FNDC3B (fibronectin type III domain containing 3B)
- MXI1 (MAX interactor 1, dimerization protein)
- AKT3 (AKT serine/threonine kinase 3)
- PRKD3 (protein kinase D3)
- RPS15 (ribosomal protein S15)
- IFITM3 (interferon induced transmembrane protein 3)
- ZC3HAV1 (zinc finger CCCH-type containing, antiviral 1)
- RPL35A (ribosomal protein L35a)
- IFIH1 (interferon induced with helicase C domain 1)
- RNF24 (ring finger protein 24)
- IER3 (immediate early response 3)
- HLA-E (major histocompatibility complex, class I, E)
- SDC4 (syndecan 4)
- SP3 (Sp3 transcription factor)
